# CPC006 AGS 6H-importazole-60.0

Organism: Homo sapiens
Source: Enrichr library LINCS L1000 Chem Pert
Set type: genes differentially expressed after treatment with a drug or compound
Resource: https://clue.io/

Up-regulated or higher (158):
LSM14B, ENPP1, NOTCH1, CA14, HLTF, PMPCA, SH3BP5, SRCAP, NSUN5P1, CDC14A, CPNE6, ETAA1, MRFAP1L1, CLN8, CARMIL1, PGAM1, FZD1, ADH5, ZNF83, MARS1, DDX31, EGFR, SOS2, GCFC2, P2RY14,
PRPF18, C2CD5, ATP2B1, TACC2, AP2S1, CDX1, P2RY2, DRD2, CACNG4, ASB4, ANKRA2, ASRGL1, HSPH1, ABCA5, ACAA2, NPY, TANK, ABI2, POU4F2, NMT1, ZNF468, ARPC2, PPP2R5D, SYK, TNK2,
CCDC91, DYNC2LI1, ALG12, WASHC3, ATF4, DUSP5, JPT2, APMAP, PPIA, KIF1C, ASPN, CYP2A7, PPP1R10, NR2F6, CDC14B, ATXN2L, MRM1, CYP2A6, HERC6, DDIT4, PARD3, ALDH3A2, PURA, PPP1R17, CLEC4A,
NR3C1, CBLL1, PAX4, ADCY2, BMP2, HEBP1, RARB, CCHCR1, CACNA1D, DICER1, PLCE1, NTRK2, ACTG1, PNLIPRP2, AP1M2, DNAJC6, CEP164, AP1S1, DSTNP2, DERA, LSM14A, HDAC6, LOC145678, CA4, ST3GAL6,
MAP3K7, CEP76, CMAS, LEPR, KCNMA1, ANP32A, CDV3, ZNF862, NPBWR2, NPRL3, AURKA, SEC23A, ASMT, ZNF821, HSP90B1, LOX, AK2, ALDH1L1, RBCK1, APOE, KDM4A, IFT122, AQP1, ARSD, HNRNPA3,
LMO4, PRPF40A, CAPN6, CAPN9, CEP72, VWA7, PPFIBP2, ITGB3, FN1, HBB, UBE2C, IGFBP1, CCR9, ITPR1, REEP5, CAV2, ACKR4, DNAH6, CASC3, ARID1A, RENBP, TBC1D31, FBXO9, COL4A1, DNAI2,
PIN1P1, ATG9A, ESYT1, CPD, ZNF329, ACSBG1, HTR5A, HSD17B11

Down-regulated or lower (106):
- AAK1 (AP2 associated kinase 1)
- ABCD1 (ATP binding cassette subfamily D member 1)
- ABHD2 (abhydrolase domain containing 2, acylglycerol lipase)
- ACAP1 (ArfGAP with coiled-coil, ankyrin repeat and PH domains 1)
- ACHE (acetylcholinesterase (Yt blood group))
- ACOT7 (acyl-CoA thioesterase 7)
- ACSL5 (acyl-CoA synthetase long chain family member 5)
- ACTB (actin beta)
- ACVR1B (activin A receptor type 1B)
- ADGRB3 (adhesion G protein-coupled receptor B3)
- ADRB1 (adrenoceptor beta 1)
- AHSP (alpha hemoglobin stabilizing protein)
- AKAP10 (A-kinase anchoring protein 10)
- AKTIP (AKT interacting protein)
- ALOX5 (arachidonate 5-lipoxygenase)
- AMOT (angiomotin)
- AMPD2 (adenosine monophosphate deaminase 2)
- ANK1 (ankyrin 1)
- ANKRD12 (ankyrin repeat domain 12)
- AOAH (acyloxyacyl hydrolase)
- APOBEC3C (apolipoprotein B mRNA editing enzyme catalytic subunit 3C)
- ARHGAP15 (Rho GTPase activating protein 15)
- ARHGEF6 (Rac/Cdc42 guanine nucleotide exchange factor 6)
- ARMCX3 (armadillo repeat containing X-linked 3)
- ASAP3 (ArfGAP with SH3 domain, ankyrin repeat and PH domain 3)
- ATF7IP (activating transcription factor 7 interacting protein)
- ATG12 (autophagy related 12)
- B3GALT4 (beta-1,3-galactosyltransferase 4)
- BZW1 (basic leucine zipper and W2 domains 1)
- C6 (complement C6)
- CALCRL (calcitonin receptor like receptor)
- CALU (calumenin)
- CARHSP1 (calcium regulated heat stable protein 1)
- CCR10 (C-C motif chemokine receptor 10)
- CCT8L2 (chaperonin containing TCP1 subunit 8 like 2)
- CCZ1 (CCZ1 vacuolar protein trafficking and biogenesis associated)
- CENPE (centromere protein E)
- CHL1 (cell adhesion molecule L1 like)
- CLPTM1 (CLPTM1 regulator of GABA type A receptor forward trafficking)
- COPB2 (coat protein complex I subunit beta 2)
- CPNE1 (copine 1)
- CRB1 (crumbs cell polarity complex component 1)
- CREM (cAMP responsive element modulator)
- CTNND1 (catenin delta 1)
- CUL3 (cullin 3)
- CYP1A1 (cytochrome P450 family 1 subfamily A member 1)
- CYP2C8 (cytochrome P450 family 2 subfamily C member 8)
- DAXX (death domain associated protein)
- DDX17 (DEAD-box helicase 17)
- DGCR5 (DiGeorge syndrome critical region gene 5)
- DLGAP5 (DLG associated protein 5)
- DNAJB1 (DnaJ heat shock protein family (Hsp40) member B1)
- DNM1 (dynamin 1)
- DNPH1 (2'-deoxynucleoside 5'-phosphate N-hydrolase 1)
- EGFR (epidermal growth factor receptor)
- EGR1 (early growth response 1)
- EIF4ENIF1 (eukaryotic translation initiation factor 4E nuclear import factor 1)
- EML3 (EMAP like 3)
- FKBP4 (FKBP prolyl isomerase 4)
- FLNB (filamin B)
- FMO2 (flavin containing dimethylaniline monoxygenase 2)
- FOXF1 (forkhead box F1)
- GFPT1 (glutamine--fructose-6-phosphate transaminase 1)
- GHRHR (growth hormone releasing hormone receptor)
- GINS2 (GINS complex subunit 2)
- GPR88 (G protein-coupled receptor 88)
- GRIN1 (glutamate ionotropic receptor NMDA type subunit 1)
- GSTZ1 (glutathione S-transferase zeta 1)
- GTPBP4 (GTP binding protein 4)
- HES1 (hes family bHLH transcription factor 1)
- HK2 (hexokinase 2)
- HROB (homologous recombination factor with OB-fold)
- HTR3A (5-hydroxytryptamine receptor 3A)
- KIT (KIT proto-oncogene, receptor tyrosine kinase)
- LPGAT1 (lysophosphatidylglycerol acyltransferase 1)
- MAN2B1 (mannosidase alpha class 2B member 1)
- MCOLN1 (mucolipin TRP cation channel 1)
- MMP1 (matrix metallopeptidase 1)
- NIPSNAP1 (nipsnap homolog 1)
- NPC1 (NPC intracellular cholesterol transporter 1)
- NPRL2 (NPR2 like, GATOR1 complex subunit)
- NUP62 (nucleoporin 62)
- NUP93 (nucleoporin 93)
- OXCT1 (3-oxoacid CoA-transferase 1)
- PCM1 (pericentriolar material 1)
- PIK3R4 (phosphoinositide-3-kinase regulatory subunit 4)
- PIN1 (peptidylprolyl cis/trans isomerase, NIMA-interacting 1)
- PLEKHH3 (pleckstrin homology, MyTH4 and FERM domain containing H3)
- PLXNA1 (plexin A1)
- POP4 (POP4 ribonuclease P/MRP subunit)
- PSMA7 (proteasome 20S subunit alpha 7)
- RPL18 (ribosomal protein L18)
- RPN1 (ribophorin I)
- RXYLT1 (ribitol xylosyltransferase 1)
- SKIC2 (SKI2 subunit of superkiller complex)
- SLC3A2 (solute carrier family 3 member 2)
- SNHG20 (small nucleolar RNA host gene 20)
- SPINK2 (serine peptidase inhibitor Kazal type 2)
- SRGN (serglycin)
- STAT5B (signal transducer and activator of transcription 5B)
- TEX10 (testis expressed 10)
- TMEM97 (transmembrane protein 97)
- TSPAN6 (tetraspanin 6)
- ZNF783 (zinc finger protein 783)
- ZNHIT2 (zinc finger HIT-type containing 2)
- ZNHIT6 (zinc finger HIT-type containing 6)
